# BRD-A25775766_-666_MCF7_6.0_h_10.0_um

Organism: Homo sapiens
Source: Harmonizome dataset LINCS L1000 CMAP Signatures of Differentially Expressed Genes for Small Molecules
Set type: small molecule perturbation
Association: gene-small molecule associations by differential expression of gene following small molecule perturbation
Measurement: gene expression by L1000 assay

Increased expression (7):
FOSL1, HLA-DQB1, HLA-DQA1, SQSTM1, 1060P11.3, GCLM, DNAJB1

Decreased expression (9):
TM4SF1, SERPINA1, CXADR, SEPTIN6, CNPY3, FHL1, KCNK3, AQP3, ALOX5
